Organism: Homo sapiens
Source: Enrichr library LINCS L1000 Chem Pert
Set type: genes differentially expressed after treatment with a drug or compound
Resource: https://clue.io/

Up-regulated or higher (47):
ABCA1, ABCB6, ABHD4, ACKR3, ACTG2, ADH1B, AKAP12, AKR1B1, AKR1B10, ANXA1, BAG3, C2CD2, CFD, CXCL14, CXCL2, DEGS1, EGFR, FABP4, G0S2, GCLC, GCNT3, GOLGA8A, GPX3, HSPB8, IGKC,
IRS2, JCHAIN, KRT14, MAP2K6, MME, MXI1, MYOF, NAMPT, NETO2, NQO1, PVALB, RASA1, SLC7A11, SPP1, SQSTM1, SRPX, SYNM, TALDO1, TXNRD1, WFDC2, ZNF589, ZSCAN31

Down-regulated or lower (54):
TFF1, GLUD2, DSP, CXCL10, TSPAN13, LTBP1, CFB, CCL5, PCK1, SLC27A2, CADM1, DCN, KRT7, ABAT, SULF1, ELP1, PXMP2, CKS2, TF, CA12, FGB, GSDMB, ENPP1, DLK1, CFI,
DAPK1, MGP, TNFSF10, CHGB, LUM, SERPINA1, F13A1, LMO2, MS4A6A, ENPP2, SERPINA3, ID2, SMAD7, ARPP19, PTPRN2, MAGED2, COMP, SERPINA5, PTGER4, PDGFC, VCAN, GRB7, GSTA1, IGFBP2, FXYD3,
FABP1, GCH1, SLC1A1, H4C3

Gene list: LJP008 HEPG2 24H-iniparib-10
